Set: GSE129244_3_v_5_lmo2_mouse
Species: Mus musculus (genes given as human orthologs)
Database: Harmonizome dataset RummaGEO Gene Perturbation Signatures
Description: wild type dn2/3 replicate cd4 cells cell subtype vs lmo2tg ldb1 ko dn4 replicate cd4 cells cell subtype (RummaGEO, )
Study: GSE129244
Link: https://rummageo.com/term-search?q=GSE129244
Set type: gene perturbation
Association: gene-gene perturbation associations by differential expression of genes across RNA-seq samples from NCBI GEO
Measurement: gene expression by RNA-seq

Increased expression (1212):
ABHD17B, ABHD17C, ABI1, ABI2, ABRACL, ABTB3, ACAP2, ACOT9, ACP1, ACP5, ACTB, ACTG1, ACTG2, ACTL6A, ACTR2, ACTR3, ADAM17, ADD3, ADGRE5, ADGRG5, ADGRL1, AEBP2, AGO2, AGPS, AGTPBP1,
AKAP12, ALYREF, AMMECR1, AMPD1, ANAPC1, ANKLE1, ANKRD44, ANKRD55, ANLN, ANP32A, ANP32B, ANP32E, ANXA5, AP1S2, AP3S1, AP4S1, APAF1, APOO, ARC, ARCN1, ARF4, ARF6, ARFIP1, ARHGAP11A, ARHGAP19,
ARHGAP20, ARHGAP31, ARHGAP4, ARHGEF11, ARHGEF3, ARL6IP1, ARL6IP6, ARL8B, ARNT, ARPC2, ARPC5, ARSI, ASAP1, ASF1A, ASF1B, ASPM, ATAD2, ATCAY, ATF1, ATG3, ATG4A, ATG5, ATP10A, ATP2A2, ATP2B1,
ATP5MC3, ATP5PB, ATP5PF, ATP6V1A, AUNIP, AURKA, AURKB, AVPR1A, AXIN2, AZIN1, BARD1, BAZ1B, BCAS2, BCAT1, BCL2L1, BCL3, BID, BIRC5, BLM, BLMH, BMAL1, BMP10, BMP7, BNIP2, BORA,
BRCA1, BRCC3, BRD8, BRIP1, BTBD1, BTBD10, BTLA, BUB1, BUB1B, BUB3, BUD31, BZW1, C11orf58, C19orf38, C1D, C2CD4D, C4orf46, C9orf72, CAB39, CAB39L, CACNG4, CALM1, CALM2, CALU, CAMK2D,
CAMK2N1, CAMK4, CAPN13, CAPZA1, CARD11, CARHSP1, CAST, CBFB, CBX1, CBX3, CCDC102A, CCDC25, CCDC34, CCDC82, CCNA2, CCNB1, CCNB2, CCND3, CCNE1, CCNE2, CCNF, CCNG2, CCNI, CCP110, CCR4,
CCR7, CCR8, CCSAP, CCT2, CCT8, CD101, CD160, CD164, CD2, CD247, CD28, CD40LG, CD5, CD52, CD6, CD7, CD81, CD83, CD8A, CD8B, CDC123, CDC14A, CDC20, CDC23, CDC25B,
CDC25C, CDC40, CDC42, CDC45, CDC6, CDC7, CDCA2, CDCA3, CDCA4, CDCA5, CDCA7, CDCA8, CDH24, CDIN1, CDK1, CDK2, CDK5R1, CDKN1B, CDKN2AIP, CDKN2C, CDKN2D, CDKN3, CDO1, CDON, CDR2,
CDYL, CENPA, CENPE, CENPF, CENPH, CENPI, CENPL, CENPN, CENPP, CENPU, CENPW, CEP152, CEP55, CEP57, CEP76, CEP85, CERS5, CHCHD3, CHD7, CHEK1, CIP2A, CISD2, CKAP2, CKAP2L, CKAP5,
CKS1B, CKS2, CLDND1, CLIC4, CLSPN, CMC2, CNIH1, CNNM1, CNOT11, CNOT9, CNST, CNTNAP1, COLQ, COPB2, COPS3, COX11, COX6C, COX7A2, COX7C, COXFA4, CPE, CPEB1, CPM, CPOX, CREB1,
CREM, CRNKL1, CRTAM, CRYBG1, CSE1L, CSF1, CSTF2, CTCF, CTNNB1, CTPS1, CTSL, CTSS, CUL1, CWC15, CXCR6, CYCS, CYP20A1, CYRIB, CYTIP, DAB2IP, DAP3, DAPL1, DARS2, DBF4, DCK,
DDHD2, DDIAS, DDX1, DDX3X, DDX5, DEK, DENND6A, DEPDC1, DEPDC1B, DERA, DESI2, DGCR8, DGKA, DGKD, DHFR, DHX15, DHX29, DHX9, DIAPH3, DIP2A, DLD, DLGAP5, DNAJB11, DNAJB4, DNAJC12,
DNAJC15, DNAJC3, DOCK5, DONSON, DPY30, DPYSL2, DRC9, DSN1, DTL, DUSP10, DUT, DYRK1A, E2F2, E2F7, E2F8, EAF1, ECT2, EDEM1, EED, EFCAB11, EFCAB5, EFR3A, EGR3, EIF1AD, EIF1AX,
EIF1B, EIF2AK3, EIF2S1, EIF4E, EIF4G2, EIF5A2, ELAVL1, ELF1, ELOC, EMC7, ENO2, EOGT, EPB41, EPB41L2, EPHX1, EPS15, ERC1, ERCC6L, ERI1, ESCO2, ESPL1, ESYT2, ETF1, ETFA, ETS1,
EVL, EXD2, EXO1, EXOSC3, EXOSC8, EXT1, EZH2, FAF1, FAM107B, FAM120A, FAM169A, FAM20B, FANCD2, FANCI, FARP1, FBXO27, FBXO33, FBXO45, FBXO5, FEM1B, FGF13, FGF8, FGR, FIGNL1, FIP1L1,
FKBP1A, FLNA, FLT3LG, FLVCR1, FMNL3, FMR1, FOXM1, FOXN2, FOXO1, FYN, FZD5, GABPA, GABPB1, GALNT1, GARRE1, GCK, GCSAM, GDAP2, GDF11, GDI2, GDPD5, GEN1, GGT1, GIMAP4, GIMAP8,
GINS1, GINS3, GLUL, GMNN, GNA13, GNB1, GNG5, GOLPH3, GON7, GPD2, GPR15, GPR162, GPSM2, GRHL3, GSN, GSPT1, GTF2A2, GTF2B, GTF2E2, GTSE1, GXYLT1, H2AX, H2AZ1, H3-3A, H3-3B,
HACE1, HAP1, HASPIN, HAT1, HCCS, HDAC1, HDAC2, HDAC6, HDIP1, HELLS, HEXIM1, HIF1A, HINT1, HLA-DOA, HMGB1, HMGB2, HMGB3, HMGN1, HMGN2, HMGN5, HMGXB4, HMMR, HNRNPA1, HNRNPA2B1, HNRNPA3,
HNRNPAB, HNRNPD, HNRNPF, HNRNPH1, HNRNPH2, HNRNPK, HNRNPLL, HNRNPR, HNRNPU, HNRNPUL2, HOMER1, HOPX, HPF1, HPRT1, HSPA14, HSPBAP1, ID3, IDH3A, IDS, IER3IP1, IER5, IFI27L2, IFI30, IFIT2, IFNGR2,
IFRD1, IFT25, IFT81, IGF2R, IKZF1, IKZF2, IKZF3, IKZF5, IL10RB, IL2RB, IL6ST, ILF2, IMMT, IMPA1, INCENP, ING3, INPP5B, INTS10, IPMK, IPO5, IPO8, IPO9, IRF4, ITGB2, ITGB7,
ITGB8, ITK, ITM2A, ITPRID2, ITPRIPL1, IZUMO1R, JAM3, JARID2, KATNBL1, KCNMB4, KCTD6, KCTD9, KEL, KGD4, KIAA1549L, KIF11, KIF14, KIF15, KIF18A, KIF18B, KIF1C-AS1, KIF20A, KIF20B, KIF22, KIF23,
KIF2A, KIF2C, KIF4A, KIF5B, KIF5C, KLF10, KMT5A, KNL1, KNSTRN, KNTC1, KPNA1, KPNA2, KPNA3, KPNB1, KRAS, LACTB, LAMTOR3, LAMTOR5, LARP1B, LARP7, LBH, LBR, LCP1, LDLRAP1, LEF1,
LEO1, LGALSL, LHX2, LIG1, LIN54, LIN9, LINGO4, LMNA, LMNB1, LMO2, LMO4, LNPK, LOC728392, LONRF3, LOX, LPCAT1, LRR1, LRRC27, LRRC40, LRRC42, LRRC57, LRRC75B, LRRC8B, LSM12, LSM14A,
LSM2, LSM3, LSM5, LSM6, LSM8, LY9, LYAR, LYPLA1, LZIC, MACIR, MAD2L1, MAGOHB, MAN1A2, MAN2A1, MAP3K1, MAP4, MAPK1, MAPK1IP1L, MAPK6, MAPRE1, MASTL, MBNL3, MBOAT2, MCAM, MCM10,
MCM4, MCM6, MCMBP, MCU, ME2, MED14, MEF2A, MEGF9, MEI4, MELK, MEMO1, METAP2, METRNL, METTL9, MEX3B, MFHAS1, MIA2, MICU1, MIF4GD, MINDY3, MINPP1, MIS18A, MIS18BP1, MKI67, MMD,
MMS22L, MNS1, MOXD1, MRPL18, MRPL35, MRPS14, MRPS18C, MRPS22, MRPS30, MSH2, MSN, MTBP, MTCH2, MTFR2, MTHFD2, MTMR12, MTURN, MTX2, MXD3, MYBL1, MYL1, MYO1E, MZT1, NAA50, NAB1,
NAP1L1, NASP, NCAPD2, NCAPD3, NCAPG, NCAPG2, NCAPH, NCBP1, NCBP3, NCOA1, NDC1, NDC80, NDE1, NDRG2, NDUFB6, NDUFC2, NEDD1, NEDD9, NEIL3, NEK2, NEMP1, NET1, NETO2, NFATC2IP, NFATC3,
NFKBIA, NFKBIZ, NFYB, NLK, NONO, NPAS4, NPTN, NPTX2, NQO2, NR4A1, NR4A2, NR4A3, NRBP2, NRGN, NRP1, NSD2, NSF, NSL1, NSMCE1, NSMCE4A, NT5C, NT5E, NTRK3, NUCKS1, NUDCD2,
NUDT21, NUDT4, NUDT5, NUF2, NUP107, NUP160, NUP35, NUP37, NUP43, NUP50, NUP54, NUSAP1, ODF2, OIP5, ORC1, ORC6, OSBPL9, OSER1, OSTM1, OSTN, OTUD7B, OTULINL, OXCT1, PABIR2, PACSIN2,
PALS2, PAQR9, PARPBP, PASK, PAX5, PBK, PBRM1, PCDHA6, PCDHGC4, PCLAF, PCMT1, PCNA, PCNP, PDCD1LG2, PDCD6IP, PDE12, PDE6D, PDE8A, PDHX, PDK3, PDLIM4, PDP1, PDPK1, PDS5A, PDSS1,
PELI1, PERP, PFDN4, PFKP, PGAP1, PGRMC1, PHF19, PHLDA1, PIAS2, PICALM, PIF1, PIGF, PIM2, PITPNB, PKNOX1, PLA2G4C, PLAA, PLCL2, PLCXD2, PLEKHA8, PLEKHF2, PLK1, PLK4, PLXNB1, PLXNC1,
PMEPA1, POC1B, POLA1, POLD3, POLE2, POLE4, POLG, POLH, POLM, POLQ, POLR2M, POU2AF1, POU6F1, PPAT, PPIH, PPIL3, PPM1D, PPM1E, PPP1CB, PPP1R2, PPP1R7, PPP2CA, PPP2R2D, PPP2R5A, PPP3R1,
PPP4R2, PPP4R3A, PPTC7, PPWD1, PRAF2, PRC1, PRDX1, PRDX4, PRELID3B, PRICKLE1, PRIM1, PRKAA1, PRKACA, PRKAG1, PRKAR1A, PRKCB, PRKCI, PRKD3, PRPF38A, PRPF4, PRPS1, PRPS2, PRR11, PRR5L, PRSS50,
PSAT1, PSIP1, PSMA1, PSMA6, PSMB7, PSMC2, PSMC6, PSMD1, PSMD12, PSMD14, PSMD6, PSPH, PTGES3, PTGFRN, PTK2, PTMA, PTMS, PTP4A1, PTP4A2, PUM2, PXDC1, QKI, QNG1, QTMAN, RAB11A,
RAB19, RAB1A, RAB5A, RAB5IF, RAC1, RACGAP1, RAD21, RAD51, RAD51AP1, RAD51C, RAD54B, RAD54L, RALA, RANBP1, RAP1A, RAP1B, RAP1GDS1, RAP2A, RAP2C, RAPGEF6, RAPH1, RARS1, RASA1, RASA2, RASA3,
RASGEF1A, RASGRP1, RASGRP4, RASSF6, RB1, RBBP4, RBBP7, RBBP8, RBL1, RBM15, RBM17, RBM8A, RBMS1, RBMX2, RBX1, RCBTB1, RCBTB2, RDX, REEP1, REEP5, REPS1, RER1, RFC1, RFC3, RFC4,
RFK, RFWD3, RGS10, RGS16, RGS3, RGS9, RHEB, RHNO1, RHOA, RMI2, RMND5A, RNASEH2B, RNF115, RNF144B, RNF145, RNF2, RNGTT, RORC, RPA1, RPA3, RPP30, RRAGD, RRM1, RRM2, RRN3,
RTKN2, RTN3, RUMY1, S100A10, S100A4, S100A6, S1PR1, SACK1D, SAMHD1, SAR1B, SARNP, SATB1, SAV1, SAXO6, SBK1, SCARB2, SDC1, SDC3, SEC23IP, SELENOH, SELENOT, SEMA4F, SENP1, SEPHS1, SEPTIN11,
SEPTIN7, SERBP1, SERP2, SERPINI1, SERTAD4, SET, SF3A3, SF3B6, SFPQ, SFR1, SFXN1, SGK1, SGO1, SGO2, SGPP1, SH2D1A, SH3BP4, SH3KBP1, SH3RF1, SH3TC1, SHCBP1, SIDT1, SIPA1L2, SIRT1, SIT1,
SKA1, SKA2, SKA3, SKI, SKIL, SKP2, SLA, SLAIN2, SLAMF1, SLBP, SLC15A1, SLC16A1, SLC19A2, SLC20A1, SLC25A5, SLC30A1, SLC35G1, SLC37A3, SLC4A8, SLC7A1, SMAP1, SMARCA5, SMC1A, SMC2, SMC3,
SMC6, SMCHD1, SMIM15, SMNDC1, SMS, SMU1, SMURF2, SMYD1, SNAPC5, SNRPA1, SNRPB2, SNRPD1, SNX25, SOX8, SP100, SP3, SP4, SPAG5, SPC24, SPC25, SPCS2, SPDL1, SPRED2, SPTY2D1, SPX,
SRGAP2, SRP19, SRRM1, SRSF11, SRSF12, SRSF2, SRSF3, SSX2IP, ST3GAL2, ST6GAL1, STIL, STIM1, STIM2, STK10, STK17B, STK38L, STMN1, STRAP, STRN, SUB1, SUMO2, SUPT16H, SUSD6, SUV39H1, SUZ12,
SYDE2, SYNE3, SYPL1, SYT13, TACC3, TAF12, TAF15, TAF3, TAF4, TAF5, TAF7, TAGAP, TANC1, TBPL1, TBX21, TCEA1, TCF19, TCF7, TCP1, TDP1, TDRKH, TDRP, TENT4A, TENT4B, TENT5A,
TES, TEX30, TFDP1, TFEB, THAP12, THRAP3, THY1, TICRR, TIMM17A, TINF2, TIPE1, TIPIN, TLE2, TLK1, TLR1, TMCC3, TMED2, TMEM132C, TMEM185A, TMEM209, TMEM237, TMEM243, TMEM263, TMEM65, TMEM9B,
TMOD3, TMPO, TMSB10, TMTC4, TMX1, TNFRSF11B, TNFRSF9, TNK2, TOB1, TOMM22, TOP1, TOP2A, TOR1AIP1, TPM1, TPM3, TPM4, TPMT, TPST1, TPX2, TRA2B, TRAF5, TRAK2, TRAM1, TRAPPC6B, TRERF1,
TRIB1, TRIB2, TRIM59, TRIP13, TROAP, TRPV6, TSC22D2, TSEN15, TSHZ1, TSLIG3A, TSPAN32, TTC39B, TTF2, TTK, TUBA1A, TUBA1C, TUBB, TUBB2A, TUBB4B, TUBD1, TULP3, TUSC3, TXNDC16, TXNL1, TYMS,
UAP1, UBA3, UBASH3B, UBE2A, UBE2C, UBE2E3, UBE2G1, UBE2H, UBE2J1, UBE2K, UBE2L3, UBE2N, UBL3, UBLCP1, UBQLN1, UBQLN2, UBR7, UCHL3, UCHL5, UQCRC2, USP1, USP28, USP33, USP39, USP44,
UTP6, VANGL2, VBP1, VDAC1, VDAC2, VDAC3, VEZF1, VMA21, VPS29, WDHD1, WDR76, WNT5B, XCR1, YAF2, YWHAB, YWHAE, YWHAH, YWHAQ, YWHAZ, YY1, ZAP70, ZBTB14, ZBTB16, ZCCHC10, ZCRB1,
ZDHHC21, ZEB1, ZNF143, ZNF277, ZNF326, ZNF365, ZNF367, ZNF7, ZNHIT3, ZSWIM6, ZW10, ZWILCH

Decreased expression (940):
AAK1, AASDH, ABCA2, ABCC1, ABHD11, ABHD14B, ABHD15, ABR, ACCS, ACOT6, ACP6, ACRBP, ACSL6, ACTR8, ACVR2B, ADAM11, ADAM15, ADAMTS17, ADCK1, ADGRA3, ADGRD1, ADGRG1, AFAP1L1, AGO1, AGO4,
AGRN, AHR, AIRE, AK4, AKAP13, AKAP6, ALCAM, ALDH1B1, ALDH2, ALDOC, ALG2, ALPK1, ALPK3, ALPL, AMIGO1, ANGPT4, ANGPTL7, ANKRD27, ANKS1A, ANKS1B, ANKS3, ANKZF1, ANXA1, ANXA9, AOPEP,
AQP11, ARAP1, ARHGAP23, ARHGAP26, ARHGAP32, ARHGAP39, ARHGEF10L, ARHGEF5, ARID5A, ARL11, ARMC3, ARPP21, ARRDC5, ARSA, ARSG, ART4, ARV1, ASB16, ATAT1, ATG14, ATG4C, ATN1, ATOH8, ATP6V0A1, ATPSCKMT,
ATXN7L1, B3GALT5, B4GALNT4, B4GALT4, BACE1, BAHCC1, BAIAP3, BAZ2A, BBOF1, BCAS3, BCL11A, BCL2, BCL2L14, BCL2L2, BCL7A, BCL9, BCR, BEGAIN, BFSP2, BHLHE40, BLCAP, BLTP3A, BSN, BST1, BTBD16,
BTBD3, BTK, BTRC, C19orf12, C1orf50, C1QTNF1, C6orf132, C6orf136, CA12, CA9, CACNA2D2, CACNB1, CACNB2, CALCOCO1, CAMK1, CAMK2G, CAMKV, CAMSAP3, CAPG, CAPN5, CARD9, CARNS1, CARS2, CASP6, CASTOR2,
CBLB, CCDC159, CCDC17, CCDC171, CCDC187, CCDC40, CCDC8, CCL27, CCM2L, CCND2, CD320, CD34, CD3G, CD44, CD48, CD79B, CDC42BPG, CDH23, CDH5, CDHR4, CDK10, CDK5RAP3, CDK6, CDKN1A, CDYL2,
CEP164, CHDH, CHST8, CISH, CLCF1, CLCN2, CLCN5, CLDN4, CLDND2, CLSTN3, CMKLR1, CNNM2, COL15A1, COL9A2, COMP, COQ2, COQ8A, COQ8B, CORO2A, COX6B2, COXFA4L3, CPD, CPED1, CPNE2, CPNE5,
CPSF4L, CRB3, CRELD1, CRTC1, CSNK1D, CTIF, CTLA4, CTSA, CTSD, CTSF, CTSG, CUEDC2, CUL7, CUL9, CYB561A3, CYB5D1, CYFIP1, CYREN, CYSLTR1, DAPK1, DBNDD1, DBP, DCAF8, DCDC2B, DCXR,
DEF8, DENND2A, DGUOK, DHCR7, DHX58, DIABLO, DIDO1, DIPK1B, DIRAS2, DLG4, DNAAF8, DNAH1, DNAJB14, DNAJB2, DNAJC6, DNASE1, DNHD1, DNM1, DNMBP, DNMT3B, DNMT3L, DNTT, DOCK10, DOCK6, DPP7,
DSTYK, DTNBP1, DTX3, DTX4, DUSP15, DYRK4, EARS2, EDA, EDNRA, EEF2K, EFHC1, EIF2AK4, ELOVL3, EME2, EMID1, EMILIN1, EMILIN2, EML2, EML6, ENG, ENGASE, ENHO, ENTPD5, ENTREP3, EPB41L4A,
EPB41L4B, EPCAM, EPG5, EPHX3, EPM2A, ERLN, ERN1, ESR1, ESR2, EVPL, EXOC3L1, EZH1, FADS2, FADS3, FADS6, FAM117A, FAM131A, FAM13A, FAM163B, FAM167A, FAM171A2, FAM185A, FAM193B, FAM20C, FAM234A,
FBH1, FBN1, FBXL15, FBXL18, FBXL20, FBXO24, FER1L5, FES, FGD2, FGGY, FKBP5, FNDC4, FOXN4, FOXRED2, FRMD4A, FRMD6, FUT8, FUZ, FZR1, GAA, GAB1, GAB2, GABARAPL1, GALNT2, GAN,
GARIN5A, GAS2L1, GBA1, GFI1, GFOD1, GFRA4, GGT5, GIPC3, GLB1L, GLT1D1, GLYCTK, GMFG, GMPR, GNAQ, GNE, GNG7, GNS, GOLGA2, GP1BA, GPR157, GPR160, GPR179, GPR25, GPRC5B, GPX1,
GREB1L, GRIA2, GRIK5, GRINA, GRK3, GRN, GSDMD, GSTO1, GSTZ1, GTPBP2, GYS1, H6PD, HAAO, HAGHL, HDAC11, HDAC4, HDHD5, HECTD4, HES1, HES5, HEXA, HEXD, HGF, HID1, HIF1AN,
HINT2, HIPK2, HLA-DMA, HM13, HMBOX1, HMGCS2, HMGN3, HOMER3, HOOK2, HOXB4, HP1BP3, HSD11B1, HSDL1, HUWE1, ICA1, ICE1, ICOSLG, IDH2, IDUA, IFI35, IFITM5, IFT140, IFT172, IKBKB, IKZF4,
IL17RA, IL17RB, IL2RA, IL31RA, IL34, IL7R, INPP5E, IQSEC2, ITGA5, ITGAD, ITGB4, ITPR1, ITPRIPL2, IVD, IZUMO4, KANK2, KANK3, KATNAL1, KAZN, KCNK5, KCNS1, KCTD1, KCTD14, KDM5B, KHK,
KIAA0319L, KIAA1549, KIAA1614, KIAA1671, KIF17, KLC3, KLHDC8B, KLHL42, KMT2A, KYAT1, LAMA4, LAMB3, LAMTOR4, LANCL1, LAX1, LCN12, LDB1, LDLR, LENG8, LFNG, LHFPL2, LIFR, LIME1, LIMK1, LMAN2L,
LMNTD2, LMO1, LMO7, LMOD1, LOC728743, LPP, LRP1, LRRC18, LRRC24, LRTM2, LSS, LTA4H, LTB4R, LTBP3, LTBR, LURAP1, LXN, LY6D, LY6H, LYN, LYPD6B, LYRM9, LZTS2, MAFG, MAML3,
MAN2A2, MAN2C1, MANSC1, MAP3K20, MAP3K8, MAP7, MAST4, MBD1, MBTPS1, MC1R, MCFD2, MCOLN1, MCOLN2, MCUB, MDFI, MDN1, MEAK7, MED12L, MED13L, MED22, MEF2C, MEGF8, MEIOSIN, MESD, METAP1D,
METTL21A, METTL27, MGAT1, MGAT4A, MGMT, MGST1, MIB2, MIMS2, MLKL, MLXIP, MMAB, MMP15, MOB3C, MPO, MPZL2, MSRB2, MST1R, MTCL2, MTHFR, MTHFSD, MTSS2, MVP, MYB, MYBPC2, MYCN,
MYH6, MYL10, MYL4, MYO15A, MYO1H, MYO3B, MYOF, NALF2, NAPSA, NAXD, NBDY, NCF2, NCKAP1, NCKAP5, NCS1, NDRG1, NDST1, NES, NFAM1, NFKB2, NFKBIE, NHERF2, NINJ1, NINJ2, NKPD1,
NLRP1, NLRP6, NMNAT3, NNAT, NOTCH1, NOTCH3, NPC1, NPC1L1, NPC2, NPR2, NR1D1, NR2C2AP, NRROS, NRXN1, NUAK2, NYNRIN, OCEL1, OCIAD2, OCRL, OGFRL1, OPRM1, ORAI3, OXLD1, P2RX6, P2RY13,
P2RY2, P3H1, PADI2, PADI6, PAG1, PAK6, PALM3, PAOX, PAQR5, PARD3B, PARP10, PARP12, PARP8, PATZ1, PBX4, PCGF2, PCK2, PCNX1, PCOLCE, PCYT1B, PDGFA, PDIA5, PDK2, PDRG1, PDZD7,
PECR, PER3, PERM1, PEX5, PFKFB4, PGAM2, PGAP2, PGAP6, PGLYRP2, PGPEP1, PGPEP1L, PHACTR2, PHF21A, PHLDB1, PICK1, PIGC, PIGV, PIK3AP1, PIK3CD, PIK3IP1, PITX3, PKDCC, PLA2G12A, PLA2G4A, PLAC8,
PLCB2, PLCG1, PLCG2, PLCXD1, PLD4, PLEKHA7, PLEKHN1, PLEKHO1, PLIN2, PLIN3, PLPP5, PLPPR2, PNCK, PNMA8B, PNPLA7, PNPO, POFUT1, POLI, POLR3B, POMGNT2, PORCN, POU4F1, PPM1F, PPOX, PPP1R12B,
PPP1R9B, PPT1, PPT2, PRAG1, PRCP, PRELID2, PRICKLE3, PRKCA, PRKRA, PRNP, PROB1, PRODH, PROKR2, PRPF40B, PRR5, PRRG4, PRSS57, PSD, PTCRA, PTK7, PTPDC1, PTPRS, PYROXD2, QSOX1, QSOX2,
QTGAL, RAB11FIP4, RAB11FIP5, RAB24, RAB27A, RAB34, RAB38, RAB44, RALGDS, RAPGEF3, RAPGEFL1, RASA4, RASL10A, RASSF8, RBFOX2, RBP1, RCCD1, RCSD1, RECQL5, RELL2, REPIN1, RERE, RETNLB, RFX5, RGCC,
RGP1, RGS18, RHBDD2, RHBDF2, RHOBTB3, RHOJ, RIC8A, RIMS3, RIPOR1, RMND5B, RNASEL, RNF122, RNF130, RNF135, RNF157, RNF180, RNF182, RNF208, RNF216, RNF220, RNPEP, ROBO3, ROBO4, ROGDI, RREB1,
RSU1, RUNX1, RXFP1, RYR1, S100A11, S1PR3, SASH1, SBSN, SBSPON, SCAMP1, SCARF1, SCIN, SCN4B, SEC24D, SEC31B, SEC61A2, SELENON, SEMA4A, SEMA4G, SEMA6B, SESTD1, SEZ6L, SFI1, SFT2D2, SFXN2,
SFXN3, SH2B2, SH2D5, SH3BP5, SH3PXD2A, SHFL, SHISA4, SIRT5, SIX5, SLC12A7, SLC15A4, SLC22A17, SLC25A45, SLC27A1, SLC27A2, SLC29A2, SLC29A3, SLC39A11, SLC5A9, SLC66A3, SLC68A1, SLC7A4, SLC8A1, SLC9A2, SLX1A,
SMAP2, SMARCA4, SMIM14, SMIM3, SMIM5, SNN, SNRNP70, SNTB1, SNX30, SNX9, SOCS3, SORCS2, SORT1, SPECC1, SPI1, SPIB, SPNS2, SPNS3, SRP68, SSH3, ST14, ST3GAL1, ST6GALNAC3, ST6GALNAC6, STAC3,
STARD10, STEAP3, STK16, STPG1, SUGP2, SUN2, SUPT20H, SUSD1, SUSD3, SVIP, SYK, SYNGR2, SYNJ2, SYTL1, SYTL3, SYTL4, TACC1, TACSTD2, TAF1C, TAFAZZIN, TAL1, TAMALIN, TAPBP, TASL, TBC1D10C,
TBC1D16, TBC1D2, TBC1D22A, TBC1D2B, TBC1D5, TBC1D8, TBC1D9B, TBKBP1, TCF25, TCIRG1, TEC, TEDC1, TEF, TEFM, TERT, TESMIN, TEX2, THEMIS2, THRA, TIFA, TLCD2, TLE3, TM6SF1, TM7SF2, TM7SF3,
TMBIM1, TMC6, TMCC2, TMED3, TMEM108, TMEM131, TMEM140, TMEM151B, TMEM176B, TMEM191C, TMEM205, TMEM221, TMEM229B, TMEM242, TMEM35B, TMEM50B, TMEM82, TMEM8B, TMEM91, TMPRSS3, TMPRSS4, TMTC2, TNFRSF14, TNR, TNRC18,
TNS1, TNS3, TOM1L2, TOP3B, TOR3A, TOX3, TP53I13, TPD52, TPP1, TPPP3, TPRN, TRABD2B, TRAF3IP3, TRAFD1, TRAM2, TRAPPC6A, TRH, TRIM11, TRIM14, TRIM46, TRIM6, TRIT1, TRUB1, TSC22D1, TSLP,
TSPAN9, TSPYL2, TTC5, TTLL9, TWNK, TXNRD3, UACA, UBA7, UBXN11, UCK2, UCKL1, UGT3A1, UNC93B1, UNKL, UPB1, USE1, USP11, USP20, USP48, USP54, VAMP5, VEGFA, VGLL4, VIPR2, VKORC1,
VPS39, VWA8, VWCE, WDFY4, WDR11, WDR13, WDR45, WNT8B, WWC2, WWOX, XBP1, XKR8, XPC, YIPF2, YPEL1, YPEL2, ZC3H12A, ZC3H12C, ZCCHC2, ZCCHC24, ZCCHC3, ZDHHC1, ZDHHC14, ZER1, ZFYVE21,
ZFYVE26, ZKSCAN7, ZMYM3, ZMYND8, ZNF202, ZNF362, ZNF512B, ZNF629, ZNF652, ZNF710, ZNF768, ZNF775, ZNF839, ZSCAN18, ZSCAN2
